Gene list: ZNF232
Species: Homo sapiens
Database: Harmonizome dataset CM4AI KOLF21J CRISPRi Gene Perturbation Atlas
Description: zinc finger protein 232.  (NCBI Entrez Gene Database, 7775)
Set type: gene perturbation
Association: gene-gene perturbation associations by differential expression of gene A following perturbation of gene B
Measurement: gene expression by RNA-seq

Increased expression (254):
GNG8, PAX5, ZBED6, LOXL4, COL17A1, KRT17, DNASE1L2, KCND1, TIGD3, CDHR4, KCNJ13, DNAH10, AOC3, AGT, KLHL35, NPR3, LRRD1, SLC10A6, MYO1A, RNF17, DIRAS2, CFI, FAM9B, GUCY2D, ZNF492,
WDR87, INHBA, SLC6A18, ZNF556, AMBP, HNF4A, ACOT1, HHEX, HBA2, OC90, ANKK1, DGAT2L6, NDRG1, CRH, COLEC10, MS4A4A, VSTM2A, CYSRT1, LRRC55, GUCY2F, FETUB, CD300A, SSTR5, TYRP1, RASSF10,
SOX14, OR52H1, PAX4, LIPH, F7, IZUMO3, KLRK1, CD1C, POSTN, GFAP, LOC124900192, GBP6, ROPN1L, LTB4R2, RIPK4, CYP21A2, PNLIPRP1, SIM1, SPI1, STX11, SRGN, ELFN2, STING1, CCDC198, LOC124900467,
H3C13, PVALEF, LY6L, ACP4, CFAP276, H2BW1, TERB1, CRACDL, GK3, FMO2, SMLR1, RSPH4A, NPNT, ZIC4, CYP3A4, TMEM235, OR51B5, ZSWIM2, WNT11, CCDC9B, PTGDR2, RAB41, TACSTD2, TLR6, APOBEC4,
NEURL3, IFIT1B, IMPG1, MAGIX, UGT2B4, ATP4B, KL, HNF1B, OR2D2, EXOC3L1, RAB44, RIMBP3C, APLNR, PCDHGB2, SLITRK1, SLC32A1, NPAS4, LHX5, CLCA4, GCM1, RHAG, LAMP3, NAT8, PSMA8, ASTL,
BPIFC, ANXA8, CTSF, CARD6, PRR15L, CLIC3, NIM1K, VWA3B, CEBPE, ITGB7, APOB, DQX1, STAB1, DES, CLRN1, QNG1, KCNV1, ANKRD65, OR13A1, RIN1, TPRX1, DRC7, TMPPE, IRGM, FGF9,
DHH, PRR29, TMC8, EMP1, SLC17A3, GOLGA8N, HCLS1, P2RY13, KRT72, SPINK13, PDK4, RGCC, CBX8, PSD2, SERPINC1, SERPINB2, BHMT, NEUROD2, KCNF1, MEIS1, CREG2, TTC22, USP15, PRXL2B, ELMO1,
DAZL, ZNF747, CNNM1, CEP162, CEP57, ZFP36L2, UPK3A, NEFH, MSANTD4, TEAD4, CYP1B1, MT1E, HSBP1, MUTYH, ACTL10, SHISA3, BMI1, APOBEC3F, RASGRF1, CPLX4, PRSS53, IQCN, BASP1, CXADR, CPSF1,
CHMP4B, PHLDA3, PABPC1, CORIN, CSPG4, RPS21-DT, OR2A7, DACT3, MANSC4, TRIM73, ADRA1D, BMP8A, ERAS, SPAG6, PMAIP1, RUNX1, AKIP1, STX3, SPRED1, PPP4R3B, POLR1A, RNF215, IGF2BP1, XRN2, ANKMY1,
RNF157, KAT6A, TSPAN4, TOE1, PRXL2C, ARRDC4, MAPK9, PROSER2, CORO1B, RPS4X, CTTNBP2, COX4I1, TMEM91, MEF2D, SET, ZNF852, TRAPPC3, ANKRD36C, PRSS27, ZNF862, BBC3, TRIM66, CAPRIN2, STX6, MSRB2,
KLKB1, CDC23, ENO1, DUT

Decreased expression (117):
H2BC7, PCDHGA5, ADAM11, DUS1L, MEGF10-DT, RAB11B, CD200R1L, ZNF491, DRICH1, SLC11A1, FAM167A, ZEB2, SEMG1, CACNA1F, THRSP, HSPB2, YY2, POU3F2, AMER3, FRMPD2, AOC1, CLDN5, SLC22A1, RTL6, SPHK1,
AJM1, PLA2G2C, TMEM255A, IL40, GPR75, POLR2J2, SLC33A1, CLDN23, EHBP1, PLEKHH1, TBC1D1, NCOA3, FAM111A, RAB28, TTC9, MATCAP1, EEF1G, C19orf85, RNLS, ZNF782, PTEN, NFKB2, TXK, DPF3, POLR3GL,
CAPN1, CCDC68, NDUFAF2, FBXL14, TMEFF2, GUCY1A2, CFAP73, NWD1, ATP8B4, TLR2, TMCO1, BBX, CCDC28A, TEKT3, SYNM, AVIL, CMC1, FZD3, C6orf132, RNF212B, PDLIM2, ASPG, CCDC152, COCH, TWIST2,
PDCD7, STK32A, NPRL3, LUZP2, CCDC150, MMD2, KLHL14, ZNF143, GATD3, DEF6, ATRX, ERLIN2, URB1, MNS1, THUMPD3, RGPD1, ALK, RBM22, LHX4, BEND4, ZFYVE27, IL7, ZNF426, DEDD, ZNF282,
CLDN15, MYO15A, CSF1, CER1, GNRH1, CYP4X1, ZNF134, MCM8, SDR42E2, SEC24A, GAL3ST1, MSI2, BTRC, APOO, PTPRR, FMO5, KIAA1671
